Set: Mebendazole_NCI-H2122
Species: Homo sapiens
Database: Harmonizome dataset Tahoe Therapeutics Tahoe 100M Perturbation Atlas
Description: Mebendazole perturbation in NCI-H2122 cell line (Tahoe Therapeutics)
Set type: drug perturbation
Association: gene-drug perturbation associations by differential expression of gene following drug perturbation
Measurement: gene expression by RNA-seq

Increased expression (100):
- FN1 (fibronectin 1)
- FTH1 (ferritin heavy chain 1)
- PTMA (prothymosin alpha)
- GAPDH (glyceraldehyde-3-phosphate dehydrogenase)
- EGFR (epidermal growth factor receptor)
- EEF2 (eukaryotic translation elongation factor 2)
- ACTG1 (actin gamma 1)
- ANKRD12 (ankyrin repeat domain 12)
- NDRG1 (N-myc downstream regulated 1)
- MYH9 (myosin heavy chain 9)
- RPS6 (ribosomal protein S6)
- SPARC (secreted protein acidic and cysteine rich)
- PRELID2 (PRELI domain containing 2)
- HNRNPU (heterogeneous nuclear ribonucleoprotein U)
- SERPINE1 (serpin family E member 1)
- CALU (calumenin)
- RPS24 (ribosomal protein S24)
- RPL36 (ribosomal protein L36)
- ROBO2 (roundabout guidance receptor 2)
- TPR (translocated promoter region, nuclear basket protein)
- GBE1 (1,4-alpha-glucan branching enzyme 1)
- FGFR2 (fibroblast growth factor receptor 2)
- SETD5 (SET domain containing 5)
- HIVEP2 (HIVEP zinc finger 2)
- ERRFI1 (ERBB receptor feedback inhibitor 1)
- HIF1A (hypoxia inducible factor 1 subunit alpha)
- MMP1 (matrix metallopeptidase 1)
- INHBA (inhibin subunit beta A)
- RPS3 (ribosomal protein S3)
- HSP90B1 (heat shock protein 90 beta family member 1)
- CAMTA1 (calmodulin binding transcription activator 1)
- PTPRM (protein tyrosine phosphatase receptor type M)
- YWHAZ (tyrosine 3-monooxygenase/tryptophan 5-monooxygenase activation protein zeta)
- RBM39 (RNA binding motif protein 39)
- RPL19 (ribosomal protein L19)
- APLP2 (amyloid beta precursor like protein 2)
- STC1 (stanniocalcin 1)
- CNOT2 (CCR4-NOT transcription complex subunit 2)
- CD44 (CD44 molecule (IN blood group))
- TMTC2 (transmembrane O-mannosyltransferase targeting cadherins 2)
- SRRM2 (serine/arginine repetitive matrix 2)
- UBA6 (ubiquitin like modifier activating enzyme 6)
- CCNY (cyclin Y)
- HNRNPA2B1 (heterogeneous nuclear ribonucleoprotein A2/B1)
- MED13L (mediator complex subunit 13L)
- RPL8 (ribosomal protein L8)
- PCBP2 (poly(rC) binding protein 2)
- ELL2 (elongation factor for RNA polymerase II 2)
- PITPNC1 (phosphatidylinositol transfer protein cytoplasmic 1)
- NUCKS1 (nuclear casein kinase and cyclin dependent kinase substrate 1)
- TPT1 (tumor protein, translationally-controlled 1)
- MYO10 (myosin X)
- CTNNB1 (catenin beta 1)
- SND1 (staphylococcal nuclease and tudor domain containing 1)
- DSCAM (DS cell adhesion molecule)
- KTN1 (kinectin 1)
- CD55 (CD55 molecule (Cromer blood group))
- MORF4L2 (mortality factor 4 like 2)
- ATXN1 (ataxin 1)
- DYRK1A (dual specificity tyrosine phosphorylation regulated kinase 1A)
- HSPD1 (heat shock protein family D (Hsp60) member 1)
- MAML2 (mastermind like transcriptional coactivator 2)
- CSNK1A1 (casein kinase 1 alpha 1)
- CXCL8 (C-X-C motif chemokine ligand 8)
- FBXW7 (F-box and WD repeat domain containing 7)
- RBPJ (recombination signal binding protein for immunoglobulin kappa J region)
- GPRC5A (G protein-coupled receptor class C group 5 member A)
- RPL23 (ribosomal protein L23)
- AGAP1 (ArfGAP with GTPase domain, ankyrin repeat and PH domain 1)
- PDE10A (phosphodiesterase 10A)
- POLR2A (RNA polymerase II subunit A)
- ADM (adrenomedullin)
- RTN4 (reticulon 4)
- HELZ (helicase with zinc finger)
- HIPK2 (homeodomain interacting protein kinase 2)
- OGA (O-GlcNAcase)
- RPS8 (ribosomal protein S8)
- ASH1L (ASH1 like histone lysine methyltransferase)
- GOLGA4 (golgin A4)
- MMAB (metabolism of cobalamin associated B)
- LAMB3 (laminin subunit beta 3)
- PRRC2C (proline rich coiled-coil 2C)
- ABTB2 (ankyrin repeat and BTB domain containing 2)
- FAT1 (FAT atypical cadherin 1)
- SFTPA2 (surfactant protein A2)
- LMO7 (LIM domain 7)
- TTC3 (tetratricopeptide repeat domain 3)
- VMP1 (vacuole membrane protein 1)
- SLTM (SAFB like transcription modulator)
- RPL4 (ribosomal protein L4)
- RICTOR (RPTOR independent companion of MTOR complex 2)
- SLC38A1 (solute carrier family 38 member 1)
- ANKRD11 (ankyrin repeat domain 11)
- HNRNPH1 (heterogeneous nuclear ribonucleoprotein H1)
- CALM1 (calmodulin 1)
- PNN (pinin, desmosome associated protein)
- NFAT5 (nuclear factor of activated T cells 5)
- KMT2E (lysine methyltransferase 2E (inactive))
- CDC14A (cell division cycle 14A)
- TM4SF1 (transmembrane 4 L six family member 1)

Decreased expression (100):
IGF2, IFIH1, PDE4D, ELF3, AKAP12, NF1, RSAD2, FBF1, MAP4K4, SERPINA1, ZC3HAV1, RIGI, FTL, HSP90AA1, STK17A, PARP14, EFNA5, SLC2A13, FNDC3A, WSB1, SPAG9, GRB10, PAPOLA, ETS2, ACSL3,
IMMP2L, ANKHD1, MT2A, AKAP9, ARHGAP26, KANSL1, GNL2, B4GALT5, AFF4, PDLIM5, NR3C1, SMCHD1, BPTF, SH3KBP1, XPR1, MACF1, NRG1, DLG1, PLOD2, ANO6, THSD4, RAB10, ZBTB20, ROCK2, TRA2A,
SMYD3, JMJD1C, FBXO11, NBAS, DLC1, TANC1, OASL, HSP90AB1, TAX1BP1, RBMS3, PABPC1, MAST4, IGF2BP2, CA12, SYNE2, ARHGAP5, KRT17, PCBP3, HSPA5, IGFBP3, FRMD5, KPNB1, HNRNPC, UACA, ANKIB1,
TRIO, SLC39A11, DIP2B, VCL, SYT1, GPC6, CD2AP, LRBA, MDM2, MYL6, PPP3CA, LOXL2, GPATCH2L, SBF2, RAD51B, RPL31, CUL3, CHORDC1, JUN, FMNL2, SPTBN1, PDIA3, TBL1XR1, EIF1, IER3
